Gene list: CPC006 HCC15 6H-arp 101-10.0
Species: Homo sapiens
Database: Enrichr library LINCS L1000 Chem Pert
Set type: genes differentially expressed after treatment with a drug or compound
Resource: https://clue.io/

Up-regulated or higher (104):
ABCA4, ACD, ADH5, ASB4, ATP1B1, ATP2B3, ATXN10, CAST, CDC42, CEP104, CEP76, CNPY3, COPS7B, CPD, CXCR4, CYP2E1, DNMT1, DUSP14, ERAL1, GJB3, GNG5, GRN, GUF1, GYG2, HTR3A,
IER3IP1, IFNA14, IFT122, IL12A, IL16, INTS9, IQGAP1, ITCH, JMJD7, KCND3, KCNJ12, KCNQ2, KIR2DS5, KRT31, LHCGR, LRBA, MDN1, MOCS2, NCR1, NRIP3, OR7A5, PATJ, PATZ1, PAX4, PDGFRA,
PGAM1, PGGT1B, PLCE1, PLP1, PLSCR2, PLXNB1, PODXL, POLR2I, POU3F2, PPP1R14B, PRKCI, PRPF18, PRR16, PRX, PTMA, PTN, RAD50, RELB, RIMS2, RNASEH2A, RPA1, RPS6KB1, RREB1, SERPINB13, SFRP1,
SIGLEC8, SLC17A2, SLC29A1, SLC30A10, SLC38A6, SLC3A2, SNAPC3, SNTB2, SPICE1, SPINK2, SPPL2B, SQLE, SRC, STX16, TAF1A, TALDO1, TANC2, TAPBPL, TBC1D1, TCP11L1, TLCD3A, TMEM106C, UCP3, VEGFA, WASHC3,
ZNF335, ZWINT, ZXDB, ZXDC

Down-regulated or lower (36):
ABCF3 ACSBG1 AGK AP1M2 APOA1 ARPP19 ASAP3 ATF4 ATP2C1 ATXN7L1 BAHCC1 CACNA1I CCNF CD164 CD69 CDT1 CENPM CIB2 CSNK2A1 DEPDC1 DHRS12 DMAC2 DNAH17 DNASE1L1 EID1
FN1 GREM2 HCN2 HEATR1 HSD17B12 IARS2 IKBKB MLLT11 PTPN6 SPX WDR26
